Organism: Mus musculus
Source: Enrichr library RNAseq Automatic GEO Signatures Mouse
Set type: genes differentially expressed between conditions of a GEO RNA-seq study

Up-regulated or higher (250):
4930438A08Rik, A430033K04Rik, Aatk, Abca13, Abcc4, Abhd5, Acvr1b, Acvrl1, Adcy4, Adgrg3, Adpgk, Afdn, Agpat2, Agps, Alas1, Ankrd28, Anxa1, Anxa3, Aoah, Ap3s1, Arfgef1, Arrb2, Atp11a, Atp6ap2, Atp8b4,
Atrn, Atrnl1, B4galt6, Bag4, Baz1a, BC100530, Card10, Card9, Casp4, Ccdc125, Ccdc88b, Ccl9, Cd200r1, Cdc25a, Ceacam1, Ceacam2, Celsr3, Cep128, Cep85l, Cflar, Cgas, Chd7, Clec5a, Cpeb2, Csf2rb,
Ctbp2, Ctdspl, Ctsg, Dennd11, Dgkg, Diaph2, Dio2, Dmxl2, Dock1, Dock9, Dram1, Dynlt5, Lbp, Erg, Ern1, F10, Fam20c, Fanca, Far2, Fes, Fhip1b, Fndc3a, Fndc3b, Frrs1, Fry,
Galc, Gatm, Gca, Gfi1, Glis3, Gm10097, Gm10330, Gm10600, GM13225, Gm13590, Gm16503, Gpc1, Gpr160, Gramd1b, Gria3, Grk3, Gsdme, Gsg1l, Gtf2f2, Gtf2ird2, Gvin3, Gyg1, H6pd, Hal, Hdgfl3,
Hk2, Hmgcs1, Hsd11b1, Hycc2, Ica1, Ifitm6, Igsf6, Ikbke, Il15ra, Il1rl2, Inpp4a, Insig1, Iqgap2, Itgb2l, Jak3, Kcnh7, Kif1b, Klhl5, Lair1, Lamp2, Ldlr, Lin28a, Lonrf3, Lrmda, Lrp8,
Lrrfip2, Lta4h, Ly75, Lyst, Mapkapk3, Mcf2l, Mcu, Mefv, Mettl9, Mgam, Mgst2, Milr1, Mospd2, Ms4a3, Msantd3, Msmo1, Mtm1, Mtus1, Naip2, Ncf1, Ncf4, Neu1, Nhsl2, Nin, Nrg1,
Ntng2, Nxn, Ocrl, Olr1, Padi4, Pam, Parp8, Pde4d, Pde8a, Pfkp, Phkb, Pik3r6, Pla2g4a, Plac8, Plcb2, Pld1, Plppr3, Plscr1, Pnkp, Ppm1h, Pram1, Prom1, Prss57, Prtn3, Pstpip1,
Pstpip2, Ptgs1, Ptpn7, Ptpre, Pxylp1, Qsox1, Rab44, Rasa2, Rrbp1, S100a1, S100a8, S100a9, Scamp1, Scarb1, Septin5, Serpinb1a, Sestd1, Skap2, Slc17a9, Slc22a15, Slc2a9, Slc30a7, Slc31a2, Slc8b1, Slco3a1,
Slco4c1, Slfn4, Smad1, Snx24, Soat1, Sowahc, Sp140, Srgap2, Sri, Stfa2, Stfa2l1, Stfa3, Rp2, Stxbp5, Syne1, Syne2, Tanc1, Tbc1d2, Tbc1d8, Tbkbp1, Tesk2, Tet2, Tfec, Tiam1, Tm6sf1,
Tmem170b, Tmem273, Tmem38b, Tmem63a, Tmx4, Tnfaip8, Trem3, Treml6, Trim43c, Ttc21a, Vasn, Vav3, Vegfa, Vps13c, Wdfy1, Wfdc21, Wls, Xbp1, Zfp141, Zfp268, Zfp979, Zfp987, Zfp991, Zfyve27, Zscan29

Down-regulated or lower (250):
Hemgn, Mns1, Cplx2, H4c12, Aldh1a1, Metap2, Cpm, Prg3, Slc38a5, H2-T24, Septin8, Btla, Ppm1l, Ms4a1, Ank1, Cdc25b, Sox6, Myef2, Tmem120b, Gimap4, Mtss1, Jmy, Hagh, Vopp1, Mical3,
H2-Ab1, Slc25a51, Rbm38, Txnip, Zfp318, Bmf, Spib, Usp32, Ccl6, Tcf3, Rab3il1, Lbh, Carhsp1, Xpo7, Ranbp10, Slc29a1, Igkc, Slc1a5, Mtfr1, Rhd, Tfdp2, Slc43a1, Zfpm1, Btrc, Dhrs11,
Samd11, Snn, Foxo3, Blnk, Slfn14, Ighm, Memo1, Cd74, Ypel3, Bach2, Fn3k, Bank1, Trim59, Akap12, Hmbs, Cyth3, H2ac15, Slc25a38, Cd79a, Alox15, Marcks, Bcl2l1, Cecr2, Fam220a, Mgst3,
Dmtn, Epx, Myl4, Cerk, Arhgef12, Slc6a9, Gypc, Steap3, Btnl10, Tlcd4, Prxl2a, Ifrd2, Tifa, Chst3, Tent5c, Rnf123, Marchf2, Uros, Urod, Mturn, Pigq, Cr2, Alad, Gabbr1, Dnaja4,
Marchf8, Galnt10, Otud5, Pdzk1ip1, Gpam, Bmal1, Odc1, Gpr155, Marchf5, Btg2, Cd79b, Hectd4, H3c13, H2-Aa, Prg2, Slamf6, Fech, Il7r, Ablim1, Cnp, Nxpe2, Ear6, Cd19, Alas2, Pkig,
Siglecg, Abcb10, Slamf7, Epb42, Myo1e, Btg1, Pde4b, Sema4b, Bpgm, Sgms1, St3gal6, Camsap2, Hivep2, Abcb6, Rnf11, Aqp1, P2ry10, Pcyt1b, Ucp2, Rasgrp1, Atp1b1, Dpp4, Aff3, Slc14a1, Stxbp4,
Josd2, Trp53i11, Fn3krp, Isca1, Cdr2, Plekha2, H2ac25, St6gal1, Ppox, Slc20a1, Trib2, Xrcc6, Slc16a1, Ubac1, Acss1, Cyb5a, Tspan33, Itsn1, H2ax, Slc25a37, Gse1, Vav2, Cd22, Slc11a2, Mkrn1,
Glcci1, H2ac13, B3gnt5, Rad23a, Cd72, Ptp4a3, Gch1, Ebf1, Dmxl1, Bnip3l, Cracd, Sptb, H2ac12, Blvrb, Tspan13, Ncoa7, Abcb4, H3c11, Lef1, Sesn1, Bcl7a, Rsad2, Inhca, Slc25a39, Pde7a,
Arl4a, Minpp1, H3c1, Ighd, Otub2, Tal1, Spire1, Plaat3, Irf4, Creg1, Ptdss2, Smarca4, Slc16a10, Foxo1, Mllt3, Gclc, Serinc5, Snca, Pgls, Kcnn4, Niban3, Mboat2, Bsdc1, H4c4, Fam234b,
Arl5c, Fcrla, Pax5, Ermap, Pafah1b3, Dclk2, Atp2b4, Pkhd1l1, Isg20, Sik1, Cd36, Tmem64, Sox4, Prdx2, Sbk1, Abcg2, Dennd5b, Eps8, Map4k5, Rhag, Fam53b, Tfrc, Ikzf3, Reln, Ube2o

Gene list: Qi Jing Sheng Bai GSE120707 3
Study: GSE120707
